Gene set: Bicalutamide
Species: Homo sapiens
Database: Enrichr library LINCS L1000 Chem Pert Consensus Sigs
Set type: genes differentially expressed after treatment with a drug or compound
Resource: https://maayanlab.cloud/sigcom-lincs/#/Download

Up-regulated or higher (247):
INTS1, MS4A1, MPRIP, UBE2C, VCAM1, THOC6, NUSAP1, SOD2, PRDX4, BOP1, PRMT7, FARSA, PPP3CA, P4HTM, RANBP1, POU2AF1, THAP7, RERE, SLC2A1, MTCL1, FASN, MCM5, MYLK, CCNL2, PRDX2,
LRFN4, IDO1, HHEX, C1QA, MAGEA6, PSCA, SCUBE2, TACC3, CCL8, CNPY3, CSF2RB, PI4KA, CD36, TFAP2A, KANK2, ABCC4, ACO2, EIF3B, CA2, PLVAP, ANKRD10, MAN2A1, ENPP2, MN1, ADAMDEC1,
SDC4, GNG12, NF2, PFKL, TUBG1, S100P, CD79A, BMI1, ITPRID2, UAP1, FKBP4, DCXR, LUC7L3, NUPR1, FSCN1, PFKP, ABHD3, AKR7A2, PXN, CENPX, SLC20A1, IFRD2, TNS3, MCM2, MTG1,
LMNB2, MT1M, CDC20, TGFB1, GOLM1, SLC7A5, ELF4, CLC, IGHMBP2, C1QB, MT1G, QDPR, ELP1, PACS2, TGFBI, GPI, CHST2, PWP2, CD40, TMEM259, CXCL14, ANGPTL2, PIM2, ALOX5, OGFOD3,
TBC1D16, SLC29A1, PRC1, POLG2, CCNF, PRG2, MRPS12, MT1X, MAGEA12, AKT1, RRM2, MIOS, CHIC2, SLC26A3, RBM38, EHBP1L1, TRAF3, CLGN, PILRB, PXDN, GTPBP1, CCL19, PLAU, SERPINI1, WDR13,
PLA2G4A, JCHAIN, PBX3, GREM1, CXCL10, GNA11, GPAA1, E2F2, DGKD, GALE, KAT2B, COMP, FAM13A, PLN, TNFAIP8, TPSAB1, HDC, PPOX, MMP11, GNAI1, C1S, TESK1, GOLGA8A, XK, ST13,
SMTN, SPRED2, GCG, LTBP3, CD72, STK39, CD19, ID1, CD320, NME3, AXL, TIMM13, SPOCK1, SEMA3C, TCF4, SEMA3F, PLXNB2, TMEM131L, CXCL13, NADK, FUCA1, PIP5K1B, MOK, RANGAP1, BANK1,
MICALL1, DUSP5, HK2, LOXL2, SDF4, CYBRD1, PLOD2, PACSIN2, PIEZO1, ARHGAP4, ODC1, SLC7A8, TFF1, NVL, FZD5, SHC1, COL6A2, POLE, ZEB1, OSBPL10, ATP2A3, TENT4A, EXOSC4, SFRP1, OGT,
SPARCL1, TPSB2, CXCL9, SLC39A14, PFKM, MAOA, CXCL11, FAM53B, TMEM158, SOCS1, AIM2, PDGFC, SLC6A8, CPE, LPAR1, HSD17B2, TYMS, SLC16A1, KIF18B, COL4A6, COL4A5, CD209, CENPM, PIP, TCL1A,
ADI1, ZCCHC14, MAGEA3, USP21, FOXM1, TTLL12, ARNT2, MBTPS1, VPREB3, NXN, IMP4, PAX5, PTPRF, ASPH, MRPL12, GTSE1, AKR7A3, SLC25A1, SNAP29, BSG, DNAJA3, SLC19A1

Down-regulated or lower (246):
TNFSF10 KLF6 ID4 PADI2 PHLDA1 CYP27A1 FMO2 DAXX HSPA1A CX3CR1 IER5 ZNF277 SCGB2A1 HOPX PROM1 AGTPBP1 STK38L PNRC1 NRIP3 SLPI KCTD20 SLC35G2 SOX10 ARHGEF3 PECR
AREG EGR2 KLK10 ESR1 ENC1 SLC34A2 IFI27 GNA13 ELF3 SCD5 NEBL DACH1 ALOX5AP CD52 CXCL5 RAP1B SERPINA5 SQSTM1 ASRGL1 STAR PEG3 KRT14 DCPH1 BRD2 ARPC3
FBLN5 VNN1 CEACAM1 BTG1 THBS1 ANXA1 COBL AHR DNAJB9 SERPINB1 CDK7 TCTN2 LTBP2 EMP1 FAM171A1 PNMA8A COX4I1 BCAT1 PLCB1 SNAPC1 B4GALT6 RAB11FIP1 RGS10 YWHAZ KRT23
PTN FN1 NPM1 C5AR1 ZFP36 JUND VCAN COL6A3 ATF3 YPEL5 TREM1 S100A11 AZIN1 CRABP2 NEDD9 ABLIM1 KRT5 SRGN PMAIP1 CFI ITM2A ST3GAL6 CDKN1B TUBA1A CDH1
TMBIM6 LAPTM5 EIF3E TACSTD2 NSG1 HLA-DQA1 IFITM2 SORBS2 LCN2 TM6SF1 DLK1 LYN SCGB1A1 MYL12A RELN CDH2 LRRN3 OPHN1 LY6D ARPC2 CYP1A1 MYL12B ARPC5 SERPINA1 TM4SF1
CMTM6 S100A8 TRAM1 TLR4 FDX1 KLK6 KRT15 WIF1 ADA2 LZTS3 EYA2 TAGLN3 CDH3 RMND1 AK5 FCER1A CD14 ADGRL2 PSMB8 FAM107A PAMR1 CLDN10 SCGB2A2 TUBB2A CXCL8
ELOVL2 IL17RB SOX17 TEK JUN SNRPB PRNP S100A9 FGF9 RAB25 MUC16 LRRC17 MYO6 ABCA8 FOSB RGCC MMP7 SELL MAMLD1 CCNG1 SRC PRKCQ MSRA IRF6 LGALS3
CYCS HAL PI3 S100A2 PELI1 FCN1 EFHD1 ADD3 CLIC1 CES1 GLIPR1 WFDC2 CARMIL1 AQP9 PODXL ZNF107 IFITM1 MAGT1 LAMP3 CXCL2 ATP1A2 DEFB1 ASCL1 ZFP36L2 PRKCH
GABRP RASGRP1 HLA-F EDNRB CHI3L1 CEMIP S100A10 SIGIRR FRMD4B SERPINA3 CSTA FAR2 BEX1 MME OLR1 GASK1B IL32 FZD3 RBP1 NDRG2 ZIC1 CX3CL1 CLDN3 MPPED2 GPM6B
ACTA2 NUDT11 DIRAS3 NR1D2 RCBTB2 ARHGDIB EGR3 OXTR FLRT3 SPP1 TNFAIP3 GYPC AOC1 LPL DOK5 SCGB1D2 DAZAP2 DSP GOLT1B MSX1 SLC2A3
